Organism: Homo sapiens
Source: PTMsigDB
Category: sites that change under a drug in P100 assays

Proteins with sites that go up (76):
- BBX (BBX high mobility group box domain containing): S844 up
- TLE3 (TLE family member 3, transcriptional corepressor): S217 up
- AUTS2 (activator of transcription and developmental regulator AUTS2): S1233 up
- OSBPL3 (oxysterol binding protein like 3): S16 up
- NOL7 (nucleolar protein 7): S133 up
- EPB41L5 (erythrocyte membrane protein band 4.1 like 5): S348 up
- TOP2B (DNA topoisomerase II beta): S1581 up
- ZNHIT6 (zinc finger HIT-type containing 6): S25 up
- BCKDK (branched chain keto acid dehydrogenase kinase): S31 up
- IGF2R (insulin like growth factor 2 receptor): S2484 up
- GPS1 (G protein pathway suppressor 1): S474 up
- WNK1 (WNK lysine deficient protein kinase 1): S2032 up
- PABIR2 (PABIR family member 2): S50 up
- CEP350 (centrosomal protein 350): S1648 up
- EPS8 (EGFR pathway substrate 8, signaling adaptor): S659 up
- CTTN (cortactin): T401 up
- LDB1 (LIM domain binding 1): S302 up
- SF3B1 (splicing factor 3b subunit 1): T227 up
- CARHSP1 (calcium regulated heat stable protein 1): S30 up
- LMNB1 (lamin B1): S393 up
- FLNA (filamin A): S1084 up
- HACD3 (3-hydroxyacyl-CoA dehydratase 3): S114 up
- TK1 (thymidine kinase 1): S13 up
- RRP15 (ribosomal RNA processing 15 homolog): T19 up
- ETV6 (ETS variant transcription factor 6): S213 up
- SIPA1L3 (signal induced proliferation associated 1 like 3): S100 up
- DSN1 (DSN1 component of MIS12 kinetochore complex): S58 up
- NHSL1 (NHS like 1): S1089 up
- UBL7 (ubiquitin like 7): S230 up
- WIZ (WIZ zinc finger): S1017 up
- PHF6 (PHD finger protein 6): S155 up
- GTF2F1 (general transcription factor IIF subunit 1): T389 up
- IRF2BP2 (interferon regulatory factor 2 binding protein 2): S240 up
- SRSF10 (serine and arginine rich splicing factor 10): S158 up
- ZNF638 (zinc finger protein 638): S605 up
- GLI2 (GLI family zinc finger 2): S970 up
- DIP2A (DIP2 acetate--CoA ligase A): S94 up
- NPM1 (nucleophosmin 1): T199 up
- NSUN2 (NOP2/Sun RNA methyltransferase 2): S743 up
- DPYSL2 (dihydropyrimidinase like 2): S522 up
- VIM (vimentin): S430 up
- CACTIN (cactin, spliceosome C complex subunit): S73 up
- RPLP1 (ribosomal protein lateral stalk subunit P1): S104 up
- NCAPD2 (non-SMC condensin I complex subunit D2): S1315 up
- RAI14 (retinoic acid induced 14): T297 up
- TP53BP1 (tumor protein p53 binding protein 1): T1672 up
- CDK3 (cyclin dependent kinase 3): Y15 up
- SRRM1 (serine and arginine repetitive matrix 1): S874 up
- RSL1D1 (ribosomal L1 domain containing 1): S361 up
- PCM1 (pericentriolar material 1): S93 up
- STIM1 (stromal interaction molecule 1): S575 up
- CDK1 (cyclin dependent kinase 1): Y15 up
- KIF1B (kinesin family member 1B): S1487 up
- MCM2 (minichromosome maintenance complex component 2): S13 up
- MSANTD2 (Myb/SANT DNA binding domain containing 2): S13 up
- CRTC3 (CREB regulated transcription coactivator 3): S62 up
- H1-10 (H1.10 linker histone): S31 up
- RBMX (RNA binding motif protein X-linked): S88 up
- ASF1B (anti-silencing function 1B histone chaperone): S198 up
- ZMYM4 (zinc finger MYM-type containing 4): S122 up
- SPICE1 (spindle and centriole associated protein 1): S764 up
- FRMD6 (FERM domain containing 6): S544 up
- SENP6 (SUMO specific peptidase 6): S221 up
- A9Z1X7: S778 up
- PAK4 (p21 (RAC1) activated kinase 4): S181 up
- LARP1 (La ribonucleoprotein 1, translational regulator): S548 up
- BCLAF1 (BCL2 associated transcription factor 1): S268 up
- TLE1 (TLE family member 1, transcriptional corepressor): S286 up
- AGAP1 (ArfGAP with GTPase domain, ankyrin repeat and PH domain 1): S422 up
- HUWE1 (HECT, UBA and WWE domain containing E3 ubiquitin protein ligase 1): S3373 up
- AKAP12 (A-kinase anchoring protein 12): S514 up
- PIMREG (PICALM interacting mitotic regulator): S129 up
- SCAF1 (SR-related CTD associated factor 1): S612 up; S614 up
- DNTTIP1 (deoxynucleotidyltransferase terminal interacting protein 1): S161 up
- CDK2 (cyclin dependent kinase 2): Y15 up
- MED1 (mediator complex subunit 1): T1051 up

Proteins with sites that go down (92):
- AKAP1 (A-kinase anchoring protein 1): S151 down
- AKAP13 (A-kinase anchoring protein 13): S1565 down
- AKIRIN2 (akirin 2): S21 down
- ARHGAP11A (Rho GTPase activating protein 11A): S829 down
- ARHGAP29 (Rho GTPase activating protein 29): S1019 down
- ARHGAP31 (Rho GTPase activating protein 31): S1178 down
- ARHGEF16 (Rho guanine nucleotide exchange factor 16): S107 down
- BRIP1 (BRCA1 interacting DNA helicase 1): S1237 down
- BRWD1 (bromodomain and WD repeat domain containing 1): S1475 down
- BUB1B (BUB1 mitotic checkpoint serine/threonine kinase B): S543 down
- BUD13 (BUD13 spliceosome associated protein): S126 down; S299 down
- CCDC8 (coiled-coil domain containing 8 subunit of 3M complex): S142 down
- CDC42EP4 (CDC42 effector protein 4): S292 down
- CEP170 (centrosomal protein 170): S1198 down
- CSPP1 (centrosome and spindle pole associated protein 1): S459 down
- CTNND1 (catenin delta 1): S252 down; S352 down
- CTPS1 (CTP synthase 1): S562 down
- CWC22 (CWC22 spliceosome associated protein): S829 down
- DBNL (drebrin like): T291 down
- DDX21 (DExD-box helicase 21): S71 down
- DDX23 (DEAD-box helicase 23): S109 down
- DDX46 (DEAD-box helicase 46): S804 down
- DOCK7 (dedicator of cytokinesis 7): S929 down
- DPYSL3 (dihydropyrimidinase like 3): T509 down
- EDC3 (enhancer of mRNA decapping 3): S161 down
- EIF3B (eukaryotic translation initiation factor 3 subunit B): S119 down
- F11R (F11 receptor): S284 down
- FOSL2 (FOS like 2, AP-1 transcription factor subunit): S200 down
- H1-4 (H1.4 linker histone, cluster member): T18 down
- HDGFL2 (HDGF like 2): S454 down
- HNRNPA3 (heterogeneous nuclear ribonucleoprotein A3): S14 down
- HNRNPU (heterogeneous nuclear ribonucleoprotein U): S26 down; S4 down
- IRF2BPL (interferon regulatory factor 2 binding protein like): S659 down
- ITGB4 (integrin subunit beta 4): S1518 down
- JPT2 (Jupiter microtubule associated homolog 2): S173 down
- KLC3 (kinesin light chain 3): S466 down
- LAD1 (ladinin 1): S394 down
- LARP4 (La ribonucleoprotein 4): S673 down
- LMNA (lamin A/C): S22 down
- MACF1 (microtubule actin crosslinking factor 1): S1367 down
- MAP4 (microtubule associated protein 4): S941 down
- MAP4K5 (mitogen-activated protein kinase kinase kinase kinase 5): S335 down
- MATR3 (matrin 3): S598 down
- MPRIP (myosin phosphatase Rho interacting protein): S993 down
- MVB12A (multivesicular body subunit 12A): S170 down
- NUCLEOLIN (nucleolin multifunctional protein): T76 down
- OSBPL11 (oxysterol binding protein like 11): S181 down
- PCDH1 (protocadherin 1): S984 down
- PDCD4 (programmed cell death 4): S457 down
- PDS5B (PDS5 cohesin associated factor B): T1301 down
- PEA15 (proliferation and apoptosis adaptor protein 15): S116 down
- PGM3 (phosphoglucomutase 3): S64 down
- PHACTR4 (phosphatase and actin regulator 4): S628 down
- PHC3 (polyhomeotic homolog 3): S842 down
- PIGK (phosphatidylinositol glycan anchor biosynthesis class K): S142 down
- PPIG (peptidylprolyl isomerase G): S687 down
- PRKCA (protein kinase C alpha): S226 down
- PRPSAP1 (phosphoribosyl pyrophosphate synthetase associated protein 1): S177 down
- PRRC2C (proline rich coiled-coil 2C): S878 down
- R3HDM2 (R3H domain containing 2): S349 down
- RBM26 (RNA binding motif protein 26): S127 down
- RBM27 (RNA binding motif protein 27): S120 down
- RBMX2 (RNA binding motif protein X-linked 2): S272 down
- RELL1 (RELT like 1): S244 down
- RFC1 (replication factor C subunit 1): T506 down
- RSF1 (remodeling and spacing factor 1): S570 down; S604 down
- SCFD1 (sec1 family domain containing 1): S303 down
- SEC61B (SEC61 translocon subunit beta): S17 down
- SEPTIN9 (septin 9): S30 down
- SETD2 (SET domain containing 2, histone lysine methyltransferase): T2056 down
- SH3RF3 (SH3 domain containing ring finger 3): S381 down
- SHROOM2 (shroom family member 2): S974 down
- SLBP (stem-loop histone mRNA binding protein): S7 down
- SREK1 (splicing regulatory glutamic acid and lysine rich protein 1): T363 down
- SSH3 (slingshot protein phosphatase 3): S37 down
- STMN1 (stathmin 1): S16 down
- STUB1 (STIP1 homology and U-box containing protein 1): S23 down
- SYTL2 (synaptotagmin like 2): S241 down
- TBC1D1 (TBC1 domain family member 1): T652 down
- TJP1 (tight junction protein 1): S175 down
- TMEM100 (transmembrane protein 100): S121 down
- TPR (translocated promoter region, nuclear basket protein): S2155 down
- TPX2 (TPX2 microtubule nucleation factor): S486 down; T369 down
- TRIP12 (thyroid hormone receptor interactor 12): S312 down
- UBTF (upstream binding transcription factor): S389 down
- UNK (unk zinc finger): S240 down
- USP24 (ubiquitin specific peptidase 24): S1141 down
- WDR43 (WD repeat domain 43): S77 down
- WDR47 (WD repeat domain 47): S312 down
- YAP1 (Yes1 associated transcriptional regulator): S109 down
- ZFC3H1 (zinc finger C3H1-type containing): S949 down
- ZMYND8 (zinc finger MYND-type containing 8): S682 down

Proteins with sites that go both ways (7):
- ZC3H18 (zinc finger CCCH-type containing 18): S487 down; S868 up
- MICAL3 (microtubule associated monooxygenase, calponin and LIM domain containing 3): S1221 up; S1649 down
- EIF4ENIF1 (eukaryotic translation initiation factor 4E nuclear import factor 1): S951 down; S670 down; S138 up
- AHNAK (AHNAK nucleoprotein): T4564 up; S2708 down; T4100 down
- PLEC (plectin): S720 down; S4386 down; S21 up
- SRRM2 (serine/arginine repetitive matrix 2): S1694 up; S2581 down; T983 down; T2289 up; S2702 up
- PHLDB1 (pleckstrin homology like domain family B member 1): S324 up; S461 down

Signature: TRICHOSTATIN A
